Organism: Homo sapiens
Source: Enrichr library RNAseq Automatic GEO Signatures Human
Set type: genes differentially expressed between conditions of a GEO RNA-seq study

Up-regulated or higher (249):
GTF2IP20 NBR2 GDF15 SEPHS2 CHST9 CDKN1C CD163L1 SLC39A13 VEGFA VLDLR RRM2B ZNF292 ZMAT1 OR2A9P RP11-347C12.3 LAT LRATD1 ZNF25 APLP1 ITPR1 SDSL C1QTNF3 COX7B2 CYFIP2 ATP6V0A1
MYL9 VCX GNPTAB RFNG PRSS8 ESRP1 SGSM1 IDS MFSD6 CLDN4 TWF2 RORA VSIG1 SYT11 PTPDC1 BCAT1 OSCP1 MCRIP2 BEX4 AP000769.1 FEZ1 ZCWPW1 HRK PMM1 WBP2
SLC7A5 RP11-467J12.4 DDIT4 MAGIX MCF2L TMEM18 LARP6 ERO1B IRF5 SPEF2 SELENOM ENPP5 MKRN9P CDNF HRH1 CNIH3 JUND CLIC4 TTC39B EFCC1 TOM1 ZBTB20 RP11-206L10.2 CLDN3 CARM1
TARS1 ADM2 CHAC1 PAQR3 RRAGD SDAD1P1 TNIK BTG2 GPX4 AL354828.1 HPN ALDH1L2 SBK1 SLC7A11 KDSR S1PR3 GADD45G GRN TSPAN9 HLA-DQB1 PJA2 ARRDC3 PTP4A3 CFAP70 BEX1
MED12L FAM43A PITPNM3 DEPTOR NBPF12 UGP2 BRWD3 CDIPT FLYWCH1 TP53INP1 EML6 LARS1 ACHE SLC3A2 CREBRF SENP7 PIK3IP1 COG5 DNASE2 CREG2 MTHFD2 GCHFR H2AC19 ZNF503 RSBN1
STC2 FZD2 BEX5 ACAD11 RPS27 QKI MAP1LC3B ICAM4 RMND5A BNIP3L DHRS2 SPATA1 IRF6 KIFAP3 TMPRSS4 PWWP2B RAB39B NR1D2 INAFM1 INPP5K PAK1 TGIF2 SHC2 MRPL28 PIERCE2
MAN1C1 PCLO MICU3 PGLS AGPAT2 BLOC1S3 PRSS1 R3HDM2 GPR4 COL16A1 MZT2B ETS2 STBD1 SLFN5 CDKN1A AP1M2 AGT OPRM1 GAA MAGED2 TSHZ2 SLC25A36 SLC41A3 METTL25B DZIP1
INTS15 RB1CC1 PUS10 FAM171A1 ENO2 LONP1 CTDSP2 PKD1 EGFL7 CCDC191 CTSF ADAM19 PRR14 RABAC1 ALDH2 BEX2 SYT4 TNK2 DNAJC4 BIRC2 AKR1C2 PDE4C OTUD7A AIP PCNX3
FTL H2AC25 NT5C P4HA1 ERN1 KDM7A KLHL24 PIDD1 SPAG7 SAT2 OTUD1 CHST2 CYRIA NBEA CTH TBC1D3I PLPP2 RP3-403A15.5 TRIB3 ATF3 KDM3A ZSCAN30 Z97634.3 PAK3 SESN2
VPS11 MAFG NUPR1 GADD45B NEBL AC145212.1 STXBP5L NOL4L CFAP300 PTPRB IFIT5 CEP85L NFE2L1 FBXO32 SERPINE2 PDP1 BMERB1 GADD45A DDX41 TRIM11 ANKRD30BL STC1 YPEL2 SLC67A1

Down-regulated or lower (250):
KIF4A SNURF NOL12 CLSPN EEF1DP3 RUSC1 CD2AP CAB39L E2F1 CTPS2 SKA2 RTN1 PLEKHG3 MND1 TREX2 HOXB13 TBC1D30 CNTNAP2 PSME3 PRP4K MRPS10 KNL1 POP5 FKBP4 CCDC88A
NUDT8 UBL4A TANGO6 TUBB4B MCM10 STXBP5 EME1 TPX2 TIMM10 UTRN KIFC1 CENPE BAZ1B SHROOM3 TCF19 GULP1 MKI67 KIF11 JTB ALG6 CTAG2 GINS3 FOXRED2 CRYBG1 CENPU
PLCB4 DPYSL3 ZNF367 PDE4D RAD51 AURKA KIF14 GS1-393G12.13 EXOSC9 FXYD3 SPC24 PTGDR2 GUCY1B1 MCM5 CIP2A SLF1 GUCY1A1 CENPQ GAMT ATP5MF GGT1 COPS6 NAGA CARMIL1 MDC1
HMGB1P5 MARCKS NCAPG NCAPD3 RRM2 EIF1AXP1 DSEL SERPINB6 PRC1 LRRC59 TUBA1C BIRC5 POLE3 EMB TMA16 ERVMER34-1 SNRNP35 CDCA2 DLGAP5 CDC6 NOP9 SLC39A8 ZCCHC17 BOLA3 PSRC1
MCM4 EPHA3 ZNF71 ARHGAP11A CADPS2 NUSAP1 SFXN2 ST6GALNAC1 USP10 DTL HOMER1 GEMIN5 ITFG2 NDUFC2 NONO PABPC4 WDHD1 MCM6 ARHGEF19 NOVA1 OAS3 KB-1027C11.4 NUCKS1 NOL7 SZRD1
SDHAF2 CCNB1 SLC7A6 H2BC11 HACD2 FAM111B MAD2L1 LMNB1 CCND3 EFNB2 SYNGR2 ANLN NETO1 E2F3 NDC80 RPS6KA3 EPN3 HJURP DBF4 CDC25A DENND1A PXDN RANBP1 ASPM IGFLR1
VASH2 CDCA3 ARHGAP10 GTPBP8 PDLIM5 TIMM8A PHLDA1 FBXO5 PPFIA2 LAD1 SORBS2 CDCA8 RSRC1 MCM3 CENPF HAUS5 MIF4GD TUBB ARHGEF39 RPS26 PEG3 KCNMA1 PIMREG PELP1 TIMELESS
MKKS TPM3P9 PBK IFT56 POLA1 WDR77 PTPMT1 BUB1B CCDC117 INCENP PSMC3 TRPM2 TCOF1 SMC1A HNRNPAB TUBA3E LSMEM2 YBX1 ZWINT ASRGL1 NDUFA5 ZBTB42 ARRB1 CHAF1A RAB3D
GRWD1 SRRT BZW2 SLC9A2 SLC19A1 RDX RP11-315D16.2 NES SUMO3 NLE1 PAQR4 ZNF43 GOLGA2P10 MEIS1 GTSE1 PRICKLE4 DEK AGR2 EIF4E RFC2 TJP1 BAZ1A MYCBP RP11-603J24.9 SYNCRIP
DLEC1 SPDEF CCNA2 WNT7B TTC4 MCM7 CIMIP2A CDH3 EMG1 DAQB-143M3.10 EGFL8 TMEM107 METAP1 DUS1L GINS2 PTMA H2AC18 CA1 FAM120C GPATCH4 MAPK13 NSUN5P2 NFIB HMGB2 GALNT7

Gene set: Parental Enzalutamide Resistant C4-2B GSE110802 1
Study: GSE110802
